Organism: Homo sapiens
Source: Harmonizome dataset Tahoe Therapeutics Tahoe 100M Perturbation Atlas
Set type: drug perturbation
Association: gene-drug perturbation associations by differential expression of gene following drug perturbation
Measurement: gene expression by RNA-seq

Increased expression (100):
- HSP90B1 (heat shock protein 90 beta family member 1)
- EXT1 (exostosin glycosyltransferase 1)
- DNAJC3 (DnaJ heat shock protein family (Hsp40) member C3)
- HSPA5 (heat shock protein family A (Hsp70) member 5)
- PDIA3 (protein disulfide isomerase family A member 3)
- HYOU1 (hypoxia up-regulated 1)
- MBNL2 (muscleblind like splicing regulator 2)
- PDIA4 (protein disulfide isomerase family A member 4)
- ADARB1 (adenosine deaminase RNA specific B1)
- FNDC3B (fibronectin type III domain containing 3B)
- P4HB (prolyl 4-hydroxylase subunit beta)
- SLC2A1 (solute carrier family 2 member 1)
- GPRC5A (G protein-coupled receptor class C group 5 member A)
- SMAD3 (SMAD family member 3)
- ATXN1 (ataxin 1)
- KMT2C (lysine methyltransferase 2C)
- KDM6A (lysine demethylase 6A)
- SEL1L (SEL1L adaptor subunit of SYVN1 ubiquitin ligase)
- CANX (calnexin)
- HERPUD1 (homocysteine inducible ER protein with ubiquitin like domain 1)
- VCL (vinculin)
- ARHGEF12 (Rho guanine nucleotide exchange factor 12)
- PDIA6 (protein disulfide isomerase family A member 6)
- PCBP2 (poly(rC) binding protein 2)
- VMP1 (vacuole membrane protein 1)
- CALR (calreticulin)
- HELZ (helicase with zinc finger)
- ATP2A2 (ATPase sarcoplasmic/endoplasmic reticulum Ca2+ transporting 2)
- IARS1 (isoleucyl-tRNA synthetase 1)
- PCCA (propionyl-CoA carboxylase subunit alpha)
- CTBP2 (C-terminal binding protein 2)
- SETX (senataxin)
- PICALM (phosphatidylinositol binding clathrin assembly protein)
- GFPT1 (glutamine--fructose-6-phosphate transaminase 1)
- UBR5 (ubiquitin protein ligase E3 component n-recognin 5)
- BTBD9 (BTB domain containing 9)
- GOLGA4 (golgin A4)
- TUFT1 (tuftelin 1)
- SUCO (SUN domain containing ossification factor)
- PSME4 (proteasome activator subunit 4)
- COG5 (component of oligomeric golgi complex 5)
- NFAT5 (nuclear factor of activated T cells 5)
- SND1 (staphylococcal nuclease and tudor domain containing 1)
- CEMIP2 (cell migration inducing hyaluronidase 2)
- TES (testin LIM domain protein)
- PABPC1 (poly(A) binding protein cytoplasmic 1)
- HIVEP2 (HIVEP zinc finger 2)
- ZFAND3 (zinc finger AN1-type containing 3)
- INTS6 (integrator complex subunit 6)
- USP9X (ubiquitin specific peptidase 9 X-linked)
- TNFRSF21 (TNF receptor superfamily member 21)
- FAM91A1 (family with sequence similarity 91 member A1)
- ITGB1 (integrin subunit beta 1)
- TSC22D2 (TSC22 domain family member 2)
- PTEN (phosphatase and tensin homolog)
- RBM39 (RNA binding motif protein 39)
- TXNRD1 (thioredoxin reductase 1)
- LCOR (ligand dependent nuclear receptor corepressor)
- SEC31A (SEC31 homolog A, COPII component)
- NUP58 (nucleoporin 58)
- ABTB2 (ankyrin repeat and BTB domain containing 2)
- SEC61A1 (SEC61 translocon subunit alpha 1)
- BCL2L1 (BCL2 like 1)
- SPTBN1 (spectrin beta, non-erythrocytic 1)
- HM13 (histocompatibility minor 13)
- ARHGAP29 (Rho GTPase activating protein 29)
- SLC7A11 (solute carrier family 7 member 11)
- MYH9 (myosin heavy chain 9)
- SBF2 (SET binding factor 2)
- UBN2 (ubinuclein 2)
- FBXO32 (F-box protein 32)
- SLC9D1 (solute carrier family 9 member D1)
- PLEC (plectin)
- PGM3 (phosphoglucomutase 3)
- OGA (O-GlcNAcase)
- NBAS (NBAS subunit of NRZ tethering complex)
- TRAM1 (translocation associated membrane protein 1)
- APLP2 (amyloid beta precursor like protein 2)
- HUWE1 (HECT, UBA and WWE domain containing E3 ubiquitin protein ligase 1)
- ADAM17 (ADAM metallopeptidase domain 17)
- BIRC6 (baculoviral IAP repeat containing 6)
- HSPA9 (heat shock protein family A (Hsp70) member 9)
- EIF4B (eukaryotic translation initiation factor 4B)
- FHIP1A (FHF complex subunit HOOK interacting protein 1A)
- RBM33 (RNA binding motif protein 33)
- AKAP9 (A-kinase anchoring protein 9)
- FOSB (FosB proto-oncogene, AP-1 transcription factor subunit)
- SHB (SH2 domain containing adaptor protein B)
- PPP1R15A (protein phosphatase 1 regulatory subunit 15A)
- HERC1 (HECT and RLD domain containing E3 ubiquitin protein ligase family member 1)
- MCL1 (MCL1 apoptosis regulator, BCL2 family member)
- MAGT1 (magnesium transporter 1)
- TFG (trafficking from ER to golgi regulator)
- PIK3C2A (phosphatidylinositol-4-phosphate 3-kinase catalytic subunit type 2 alpha)
- COPA (coat protein complex I subunit alpha)
- RTN3 (reticulon 3)
- JMY (junction mediating and regulatory protein, p53 cofactor)
- ITCH (itchy E3 ubiquitin protein ligase)
- SEC24D (SEC24 homolog D, COPII component)
- SAMD4A (sterile alpha motif domain containing 4A)

Decreased expression (100):
TPT1 PTMA ATP1B1 LOC102724023 TMSB10 KRT20 FTL RPS6 MYH14 RPLP1 ITPKC RPS8 B2M ACTG1 ZMYND8 SLC12A2 RPL35A RPS3 S100A6 RPS19 KRT18 SCD KRT19 FRY JUN
RPS12 CD55 NECTIN2 RPLP2 TMC5 ID1 RNF213 GAPDH CYP3A5 LMNA RPL13A RPS24 RPL34 MKI67 RPL37A ELF3 RPL23 MMP7 GCC2 S100A10 KLF5 ARL6IP1 RPL26 RPL9 RPS27A
RRBP1 PGK1 MKNK2 SERPINA1 ABCC3 DIAPH2 YWHAB PLAUR RPL12 PTPRF RPL31 CD2AP ASPH RPLP0 EPS8 RPL11 RPL18 RPL37 RAD21 SOX4 SERF2 EGR1 MUC13 RPL27A RPL36A
S100P KPNB1 RPS13 RPL7A TRIM56 TMEM45B CNRIP1 CEACAM1 ETV6 SLC38A1 KLF3 RDH13 B4GALT5 PCED1B HMGB1 CD63 PITPNC1 FTH1 RPS25 RPS17 RPS16 CYP1B1 BCAS1 TMSB4X SEMA4B

Gene set: Sivelestat (sodium tetrahydrate)_HT-29
Sivelestat (sodium tetrahydrate) perturbation in HT-29 cell line (Tahoe Therapeutics)
